Gene set: BRD-K88784410_-666_HEPG2_6.0_h_10.0_um
Species: Homo sapiens
Database: Harmonizome dataset LINCS L1000 CMAP Signatures of Differentially Expressed Genes for Small Molecules
Set type: small molecule perturbation
Association: gene-small molecule associations by differential expression of gene following small molecule perturbation
Measurement: gene expression by L1000 assay

Increased expression (37):
- 1060P11.3
- ABCB1 (ATP binding cassette subfamily B member 1)
- AKR1C1 (aldo-keto reductase family 1 member C1)
- AKR1C2 (aldo-keto reductase family 1 member C2)
- AZGP1 (alpha-2-glycoprotein 1, zinc-binding)
- BASP1 (brain abundant membrane attached signal protein 1)
- CCNA1 (cyclin A1)
- CD200 (CD200 molecule)
- CD55 (CD55 molecule (Cromer blood group))
- DUSP6 (dual specificity phosphatase 6)
- EGR1 (early growth response 1)
- EGR3 (early growth response 3)
- EPB41L3 (erythrocyte membrane protein band 4.1 like 3)
- ETS2 (ETS proto-oncogene 2, transcription factor)
- F2RL1 (F2R like trypsin receptor 1)
- FABP4 (fatty acid binding protein 4)
- FIS1 (fission, mitochondrial 1)
- FOSL1 (FOS like 1, AP-1 transcription factor subunit)
- HES1 (hes family bHLH transcription factor 1)
- HMOX1 (heme oxygenase 1)
- ID1 (inhibitor of DNA binding 1)
- ID3 (inhibitor of DNA binding 3)
- IER3 (immediate early response 3)
- ITPR3 (inositol 1,4,5-trisphosphate receptor type 3)
- KRT18 (keratin 18)
- MAFF (MAF bZIP transcription factor F)
- NEFH (neurofilament heavy chain)
- NGRN (neugrin, neurite outgrowth associated)
- NT5E (5'-nucleotidase ecto)
- SERPINA3 (serpin family A member 3)
- SERPINE1 (serpin family E member 1)
- SLC26A2 (solute carrier family 26 member 2)
- SWAP70 (switching B cell complex subunit SWAP70)
- THBS1 (thrombospondin 1)
- TJP2 (tight junction protein 2)
- TUSC3 (tumor suppressor candidate 3)
- USP6NL (USP6 N-terminal like)

Decreased expression (32):
GLUL, NR2F1, STOM, MTMR11, PER2, PEG3, QPRT, TPM4, MS4A6A, ASS1, MCAM, C1S, ENSA, SPARC, GUSBP11, ENC1, CDCA4, DCN, SKP2, NETO2, DMD, RNASE6, IQGAP2, ATP6V0E1, TFAP2A,
C2CD5, COL1A2, PRKCA, IGLL3P, C7, AK4, KIF20A
